Organism: Homo sapiens
Source: Enrichr library Sciplex Drug Perturbation Signatures 2025
Set type: genes differentially expressed after treatment with a drug or compound
Resource: https://jaspar.elixir.no/

Up-regulated or higher (499):
ABCC4, ABL1, ACACA, ACBD3, ACYP2, ADAM10, AHI1, AIG1, ANKRD36C, ANO6, ANXA11, ANXA4, ANXA7, AP3B1, APLP2, APOBEC3C, APTX, ARAP3, ARHGAP24, ARID2, ARL13B, ARRB1, ASH2L, ASXL1, ATAD2,
ATAD2B, ATP11C, ATP13A3, ATP2A2, ATP6V1C1, ATP7A, ATRN, BACH2, BCCIP, BCR, BICRAL, BMAL2, BNIP2, BPTF, BRCA2, BRD4, BUB1, CA8, CADM2, CALU, CAPNS1, CARNMT1, CATSPERB, CAVIN1, CCDC88A,
CDC14A, CDC45, CDCP1, CDK19, CDK5RAP2, CDK6, CENPE, CENPF, CEP152, CEP350, CFDP1, CFH, CHAF1A, CHD1, CHD4, CHD7, CHML, CHORDC1, CHSY1, CKAP2L, CLIC1, CLIP1, CLNS1A, CLOCK, CLTA,
CMC2, CNTRL, COG5, COG8, COP1, COPA, COPE, COPZ1, COX4I1, COX5B, COX8A, CPPED1, CSNK1A1, CTSD, DCAF7, DDX50, DDX6, DEGS1, DEK, DENND1A, DENND5A, DHCR24, DHX57, DIAPH1, DIAPH3,
DIP2B, DMTF1, DNAH14, DNAJB14, DSG2, DTL, DYM, E2F3, EGFL7, EIF3B, EIF3H, EIF4G1, EIF5B, ELF2, EMC7, ENO1, ERAP1, ERBIN, ESYT1, ESYT2, EXOC5, EZH2, EZR, FAM111A, FAM184A,
FANCI, FARS2, FASN, FBH1, FBXL17, FBXL20, FDFT1, FERMT3, FGF13, FLNA, FOXK2, FTL, FYN, GABRE, GAPDH, GATAD2A, GATAD2B, GDNF, GFOD1, GOLGB1, GOLIM4, GORASP2, GSTCD, GSTO1, GTF2B,
GULP1, H2AC6, H3-3B, HAUS2, HBA1, HBG1, HDAC8, HEATR1, HERC1, HERC4, HLCS, HM13, HMBOX1, HMGA1, HMMR, HNRNPA1, HOOK2, HSDL2, HSP90AB1, HSP90B1, HSPA5, HTATSF1, IARS1, IGF2BP1, IGF2BP3,
IGF2R, ILKAP, IMMP1L, IMMP2L, INTS6, INTS9, IQGAP2, ITSN2, JARID2, KANSL3, KCP, KDM4B, KHSRP, KIDINS220, KIF13A, KIF18B, KIF20B, KIF2A, KIF4A, KLHL22, KLHL24, KLHL8, KMT2C, KRIT1, KRT18,
KRT8, KTN1, LAPTM4B, LARP1, LARP1B, LCORL, LDHB, LIN52, LMNA, LNPK, LOC112694756, LPIN1, LRBA, LRIG1, LRPPRC, LRRC61, LRRC8B, LRRFIP1, LSM14A, LSM2, LUC7L3, LYPLA1, LYRM4, MACO1, MAML2,
MAN1A1, MAP3K20, MBOAT1, MCM9, MDN1, MEF2A, MEGF9, MFGE8, MICALL1, MKI67, MLLT10, MRPL30, MRPS18B, MTHFD1L, MUSK, MYCBP2, MYO18B, MYT1, NAA15, NAA35, NAMPT, NAP1L1, NASP, NCOR1, NDC80,
NECTIN2, NEMP1, NFATC3, NIPAL3, NME7, NMT2, NOLC1, NPAT, NPEPPS, NPLOC4, NRDC, NSD2, NSUN6, NT5DC1, NUCB1, NUCKS1, NUDCD3, NUDT3, NUP160, NUP62, NVL, OAZ1, OSBPL5, OSBPL8, PA2G4,
PACS1, PCM1, PDAP1, PDE7A, PDIA6, PEAK1, PEX14, PFN1, PGK1, PHGDH, PICALM, PIGL, PIGN, PIGU, PIK3C2A, PIP4K2A, PKM, PKP4, PLD3, PLEKHA5, POLE, POLH, POLR1A, POM121, POTEF,
PPFIA1, PPIB, PPP1R12A, PRELID2, PRIM2, PRKAR2A, PRKCI, PRKN, PRPF38B, PRR11, PRRC2C, PSD3, PSMD4, PTBP3, PTCD3, PTPN1, PUM2, PWWP2A, R3HDM2, RAB10, RAB31, RAB3GAP2, RAB6A, RANBP1, RAP1B,
RB1CC1, RBL1, RBM33, RBM6, RHOBTB3, RIC8B, RICTOR, RILPL1, RLF, RNASEH1, RNF115, RNF145, RPL10A, RPL13A, RPL3, RPL4, RPL5, RPL7A, RPL7L1, RPL8, RPLP1, RPS11, RPS5, RPS6KA2, RPS8,
RTN3, SAMD4B, SCD, SCFD1, SCMH1, SDCCAG8, SEC31A, SEC63, SELENOF, SENP6, SEPTIN6, SERBP1, SERINC1, SERPINA2, SERPINB9, SESN1, SESN2, SET, SETD5, SF1, SFSWAP, SH3BGRL, SH3BGRL3, SH3GL1, SH3GLB1,
SIK2, SLC19A1, SLC25A2, SLC2A3, SLC33A1, SLC38A10, SLF1, SMARCA2, SMC4, SMCHD1, SMG7, SND1, SNRNP70, SOCS5, SPC25, SPCS3, SPTBN1, SRPK2, SRSF11, SSR1, SSR2, SSR3, ST3GAL2, STAT3, STAT5A,
STIM2, STMN1, STRN, STXBP3, STXBP5, SUCO, SUMO2, SUPT16H, SYCP2L, SYNCRIP, TAF15, TAFA2, TARS1, TASOR2, TASP1, TBCK, TBK1, TCERG1, TCF19, TFAM, TFCP2, TFDP2, TFRC, TLE5, TLN1,
TM9SF4, TMED8, TMEM120B, TMEM161B, TMEM165, TMEM50A, TMEM68, TOP2A, TRAK1, TRAP1, TRIM56, TRIP11, TRNAU1AP, TTBK2, TTC27, TTL, TUBB, TUFM, TUT7, TWSG1, TXLNA, TXNIP, TXNRD1, TYW1B, UBA1,
UBE2K, UBE2M, UBE2N, UBE2O, UBE2R2, UBE3C, UBL4A, UBQLN1, UBR2, UHMK1, UQCRH, URI1, USO1, USP20, USP21, USP34, USP42, UTP20, VCP, VHL, VIM, VPS13C, VPS54, VPS72, VSTM4,
WAPL, WASF2, WDPCP, WDR70, WDR82, WIPF2, XIAP, XPO1, XRN1, YIPF4, YWHAG, ZDHHC20, ZEB1, ZFR, ZFYVE28, ZMYM4, ZNF106, ZNF195, ZNF445, ZNF592, ZNF638, ZNF655, ZNF800, ZWILCH

Down-regulated or lower (500):
PACSIN2, CUTA, CNTNAP2, STRN3, SKIC3, CLASP1, SETD2, CDC42SE2, USP15, UBE2E1, DLG1, PSMD5, HP1BP3, RAB2A, SIL1, TRPM7, IQGAP1, SLC27A5, BRWD1, HAUS6, EML4, LEPROTL1, FAF2, PNPT1, MBD5,
NUCB2, TET3, SCN9A, ZNF146, ECHDC1, UBE2L3, STAT6, MCFD2, PTPN2, IPO7, GNGT1, STON2, MICU1, ASPM, ANKRD27, ACAP2, RPAP3, MXD1, CLASRP, MIB1, CNOT1, TMEM116, DENND1B, RHAG, DMXL2,
SRSF4, IARS2, EVI5, PKNOX1, RBBP4, RNF114, HNRNPF, CUL5, SCAF8, GPN2, MAPK14, SUPT3H, IPO11, ERC1, NUFIP2, GTF2H1, CYRIB, PPA1, AGFG1, RREB1, GNPDA1, CFAP20DC, WWOX, FCHSD2, TAOK1,
TGFB1, STAG2, CLTCL1, RNF217, HMG20B, VAPB, TPX2, PCSK7, WRN, PRMT7, PRKCA, ATXN7, RPL39, KDM5A, CPSF2, AFF1, FNBP4, ZCCHC7, PPM1H, FHIT, GPHN, RAB27A, TAF2, ADGRE2, EXOC4,
TTC28, MPHOSPH9, CEP85L, CDK13, UQCRC2, CERS6, CRKL, SLC25A21, TUBB6, RCC1, CHST11, DENND4C, GDA, DDX52, MTFR1, ZFAND3, REEP3, ADGRB3, SAMSN1, DYNC1LI1, ARL15, COMT, RHOT1, ZNF611, EMP2,
PTK2, ZRANB3, TTC7B, UBN2, ST3GAL3, PAFAH1B2, FRYL, HIP1, CAMSAP1, CRPPA, THRB, PRMT3, PSMD14, SYNJ2, WNT5B, KDM5B, HS2ST1, FXR1, WAC, CUL3, AGPAT3, TPST2, KIF14, RPL12, RAD9A,
KANSL1, RBM26, FAM78A, ARHGAP18, MYO19, DIDO1, DDX56, CLSTN1, FBXL2, NR2C2, CIAPIN1, SHLD1, CTNNA1, CCDC47, RABGAP1L, WDR12, AGO2, RFC2, LMBR1, GABRG3, P2RX1, MCAM, SRRM1, AK1, OSBPL3,
VEZT, WWC2, BRI3BP, ASH1L, CBFA2T2, COG7, CSNK2A2, MAP3K2, NEBL, PCSK6, TLK1, BTRC, BAZ2B, NSMCE2, NKTR, GCFC2, FRRS1, MSN, KHDC4, BMP2K, USP48, MKLN1, SERINC5, RPL35A, TBC1D5,
FYCO1, EIF4G3, FOXP1, PXDN, ETV1, NPM1, CAPRIN1, TNPO2, ZNF609, ZFPM2, INTS4, CREB3L2, DCTN2, TTLL10, SEMA3C, RNF38, FAM193A, FUT8, TXNRD2, RACK1, HIPK2, KCNQ5, HOOK3, MMAB, RNF4,
SREBF2, LDLR, MAP4, SLC10A7, TBC1D23, UBE2Z, DFFA, CRADD, PSMD11, DCAF6, LTBP1, CTSC, TMEM43, KCTD11, HELZ, SERINC3, CCNY, PTPRC, ABL2, RNF169, DDX1, MBTPS1, EP400, TCF12, SPATS2L,
RAI1, ARMH3, TTC33, ATRX, STAU2, UBR4, AKAP9, FAR1, RHOA, SLC38A1, ZNF148, SEMA4B, TOX4, SEPTIN9, CTIF, SMIM44, TNFRSF10A, TNPO3, CLASP2, GMPR, PSME4, CYFIP1, HSPA9, PPP4R2, ELOF1,
ANGPT1, RAI14, ASCC3, FAM171A1, XPO4, CAPZA1, PTBP2, DST, COMMD10, UQCRC1, TMEM41B, CHD8, WSB2, PI4KA, CLTC, CNKSR3, PTGES3, ANK1, ERI3, NAPG, DNAJC11, TOMM70, NCOR2, ZC3H4, RNASE3,
CBFA2T3, SERF2, ZER1, SDHA, MYO1D, KIAA0319L, ZNF83, RCOR1, ZC3H8, TMED10, INTS6L, IGF2BP2, ZMYM1, STIP1, SCFD2, PRR16, DTNBP1, PDXDC1, VPS37A, RAP1GDS1, WDR45, IKBIP, UBE3D, DNAJC9, MEIS2,
ATP5MG, RAPGEF2, ACBD6, GMPS, TRIM37, AGAP1, CPAP, NCR3LG1, FUBP3, VPS13B, RAD51C, CYTH3, TMEM230, ST8SIA6, HNRNPD, VCL, VMP1, NUP42, ZXDC, AAK1, CDKAL1, PPP2R5E, OXCT1, OIP5, NUP205,
DGLUCY, KIAA1328, KAT2B, TBL1XR1, ERN1, AFF4, ANKRD28, MYLIP, DAPK1, PTH2R, ZKSCAN1, ITGB5, NF2, STARD3, SHTN1, USP3, PLAGL1, ZNF124, SLC20A2, LRP12, VPS4B, GTF2IRD1, PARD6B, ZBTB38, ATAD5,
UPF3B, GOLGA4, R3HDM1, TRA2A, AOPEP, RNF213, ODF2, NR6A1, CCT5, ADGRV1, FOXN2, SCARB2, MARCHF3, BRAF, KDM6A, TAF4B, H2AZ2, SIK3, PPP1R10, RANBP9, ATP6AP1, SSH2, RPL37, ACTN1, CNOT4,
HS3ST3A1, ETV6, L2HGDH, LARP4, USP6NL, RERE, RBM19, CPEB1, EPS15, PHKB, EZH1, BCL2L1, PSMD2, GALNT5, PAN3, SFXN5, RUSC2, DGKH, RAB7A, WDSUB1, KRT19, DCHS2, SNAP29, INPP4A, ATF7IP2,
RUFY2, SLC35F3, FOXJ3, RNF24, FLNB, ALDH1A2, GPC5, NEB, GIPR, QRICH1, CLIC4, NFAT5, CCDC138, ST6GAL1, HIBADH, CEP57, TNFRSF1B, SORCS1, ZMYND8, PTPRB, ECPAS, FBXO17, DNMT1, ZNF804A, FNDC3B,
CCNB1IP1, ACSL3, ATG7, UBE2G1, PDSS2, HNRNPM, SUGP2, BDP1, CENPC, SOX5, MBNL1, SIPA1L3, CFAP251, GTPBP10, NCAM2, SSR4, RPL23A, SLC39A11, RSF1, AGAP6, TJP1, DNA2, HNRNPA3, TET1, MOB3B,
CAPN7, PTP4A2, RBM15, EMID1, SYTL2, MCM3AP, CDC42BPA, CDYL, DNAJC5, EVL, FAM13A, ALG13, HECTD4, NRCAM, PLCL1, NR3C1, GNAQ, PIK3C3, TRPC4AP, CUX1, EPB41, RPN1, ABCB7, MED27, GNB1

Gene set: K562 MOTESANIB DIPHOSPHATE 100NM 24H
